CPC012 VCAP 24H-st4039884-10.0
Homo sapiens, Enrichr library LINCS L1000 Chem Pert

Set type: genes differentially expressed after treatment with a drug or compound
Resource: https://clue.io/

Up-regulated or higher (21):
- APOE (apolipoprotein E)
- ATP6V0C (ATPase H+ transporting V0 subunit c)
- BLOC1S1 (biogenesis of lysosomal organelles complex 1 subunit 1)
- BMP10 (bone morphogenetic protein 10)
- C1orf35 (chromosome 1 open reading frame 35)
- CCDC33 (coiled-coil domain containing 33)
- CCDC40 (coiled-coil domain 40 molecular ruler complex subunit)
- CDKN2D (cyclin dependent kinase inhibitor 2D)
- CPN2 (carboxypeptidase N subunit 2)
- CRY2 (cryptochrome circadian regulator 2)
- DAG1 (dystroglycan 1)
- DCP1A (decapping mRNA 1A)
- DCPS (decapping enzyme, scavenger)
- DMWD (DM1 locus, WD repeat containing)
- DNAH3 (dynein axonemal heavy chain 3)
- DPT (dermatopontin)
- DYNC1LI2 (dynein cytoplasmic 1 light intermediate chain 2)
- GYS1 (glycogen synthase 1)
- HEMK1 (HemK methyltransferase 1, mitochondrial release factors N(5)-glutamine)
- HESX1 (HESX homeobox 1)
- PAX8 (paired box 8)

Down-regulated or lower (11):
- CDT1 (chromatin licensing and DNA replication factor 1)
- DTNA (dystrobrevin alpha)
- FAM234B (family with sequence similarity 234 member B)
- HAVCR1 (hepatitis A virus cellular receptor 1)
- IL16 (interleukin 16)
- ITGB3BP (integrin subunit beta 3 binding protein)
- LOX (lysyl oxidase)
- MPP3 (MAGUK p55 scaffold protein 3)
- MVB12B (multivesicular body subunit 12B)
- TNPO2 (transportin 2)
- ZFAND5 (zinc finger AN1-type containing 5)
